Organism: Mus musculus
Source: Enrichr library RNAseq Automatic GEO Signatures Mouse
Set type: genes differentially expressed between conditions of a GEO RNA-seq study

Up-regulated or higher (250):
1600014C23Rik, A2m, Abhd4, Ackr2, Adamts9, Adgrf5, Adgrl4, Adm, Adm2, Afap1l1, Ak4, Aldh6a1, Aldoa, Alkbh5, Amotl1, Angpt2, Ankrd37, Anxa3, Apln, Apold1, Arap3, Asph, Atf3, Atf5, Atp7b,
Bcl6b, Bhlhe40, Bnip3, Bnip3l, Btg3, Calu, Ccn1, Cd34, Cd38, Cd93, Cdkn1a, Ciart, Cimip3, Clca2, Clec1a, Clec1b, Cln5, Cmklr1, Col4a2, Colgalt2, Csrp1, Ct55, Ctla2a, Ctla2b, Dcbld1,
Ddit4, Dlc1, Dlx2, Dusp2, Dusp3, Dusp6, Dysf, Ecscr, Eda2r, Egln1, Egln3, Egr1, Ehd4, Eif4ebp1, Emcn, Eng, Eno1, Epha2, Ero1a, Esam, Esm1, Espn, Ets2, Exoc3l2, F11r,
Fam162a, Fgf11, Flt1, Flt4, Fndc3b, Foxf2, Foxo3, Fzd4, Galk1, Gapdh, Gcnt1, Gimap4, Gimap6, Gm10401, Gm19065, Gm45062, Gna13, Gng11, Gpi1, Gpr183, Grhpr, Grm6, Gys1, H2-Ab1, H2-K1,
Hapln1, Higd1a, Hk2, Ier3, Igfbp7, Il2rg, Itga1, Itga4, Itga5, Itga9, Itgb1, Itgb3, Jak3, Jmjd6, Jun, Kbtbd11, Kcne3, Kcnj2, Kcnq1, Kcnq3, Kdm3a, Kdm5b, Klhl6, Kremen1, Lalba,
Lama4, Lamc1, Lcp2, Ldha, Litaf, Loxl2, Lrrc58, Ltbr, Ly96, Maff, Map3k20, Mcam, Mif, Mmp10, Mmrn1, Mmrn2, Mn1, Mogat2, Mpzl1, Msn, Msrb3, Mt1, Mthfd1l, Mthfd2, Mtrnr2l7,
Muc2, Mxi1, Mxra7, Myct1, Myh9, Mzt1, Nadk2, Nid1, Nos2, Nostrin, Nox4, Odc1, P4ha1, P4ha2, Pcdh12, Pcdhga2, Pdcd6ip, Pdgfb, Pdk1, Pecam1, Pfkfb3, Pfkl, Pgam1, Pgk1, Pgm2,
Piezo2, Pkm, Plaur, Plek, Plod2, Plvap, Plxnd1, Pon2, Pou3f2, Ppm1j, Ppp1r3g, Prdm1, Prelid2, Pros1, Ptpn7, Pvr, Pycr1, Qki, Rasgrp3, Rell1, Rhoc, Rhoj, Rlf, Rnf217, Robo4,
Rras, Rspo3, Samd4, Samsn1, Sat1, Scpep1, Sec63, Seh1l, Selenbp1, Serpine1, Sesn2, Setbp1, Shmt2, Slc16a3, Slc2a1, Slc2a3, Slc39a8, Slc7a5, Spred1, Stc1, Stc2, Tafa3, Tap2, Tbc1d8b, Tbl2,
Tfpi2, Tgfb1, Tgfbi, Tmem204, Tmem263, Tnfaip3, Tnfrsf11b, Tnfrsf8, Tnfrsf9, Lcp1, Tpi1, Tpm4, Trib3, Trim16, Trim66, Trpc6, Vegfa, Veph1, Vldlr, Vwa1, Vwf, Wipi1, Zap70, Zfp395, Zfp985

Down-regulated or lower (249):
1700020L24Rik 2310061I04Rik 4933405L10Rik Abca7 Abcb1a Abcc2 Abcc9 AC149090.1 Actr5 Acyp2 Adam11 Adgre5 Adgrg5 Agap2 Akr1b1 Als2cl Alyref Angptl4 Ankrd13d Ankrd23 Ano8 Ap3b2 Ap4s1 Apcdd1 Apex1
Aplnr Aqp4 Art3 Atg2a Atoh1 Atp5mf Atp5mg B4galnt4 Barhl1 Bbln BC037034 Bcas1 Bicdl1 Bmp1 Bud23 C130074G19Rik Ca11 Ca4 Cables2 Ccdc183 Ccl27a Cd101 Cd247 Cdc42bpg Celf5
Cenpp Chp2 Ciapin1 Cldn5 Cobll1 Col11a1 Col11a2 Col24a1 Col28a1 Commd4 Cops7b Coq2 Corin Cox6c Cpsf4 Crtac1 Ctu2 Cybrd1 Cyp11a1 Cyp26b1 D8Ertd738e Dalrd3 Dbi Dffb Dhrsx
Dipk2b Dlk2 Dnajb5 Dock9 Dok3 Dpy30 Dus3l Dusp15 Ecel1 Ednra Egfl8 Enpp6 Fgl2 Flvcr2 Fmnl1 Fmnl3 Foxd3 Frzb Gba2 Gcdh Ggt7 Galt Gins1 Gja4 Gm13245
Gm1818 Gm20661 Gm3298 Gm4202 GM42641 Gm6569 Gm8186 Gpaa1 Gpn1 Gpr137 Gramd2a H2-Eb2 H2az1 H4c9 Hectd3 Hes3 Hoxd4 Hrc Hspa12b Irag1 Isyna1 Itga10 Itpa Itpr3 Jcad
Josd2 Kctd14 Klc2 Klf2 Klhl35 Mafa Krtcap3 Lamp5 Lemd2 Lenep Lims2 Lmnb2 Lmtk3 Lsm5 Lsm6 Lsr Lypla2 Lztr1 Mapre3 Matcap1 Lpcat4 Med20 Meis1 Meis3 Miga2
Misp Mlx Mmp28 Mmp9 Mndal Mpz Mrpl20 Mrpl41 Mthfsd Mybpc1 Myh8 Myl9 Nacad Ndufa5 Nefh Nefl Nefm Nle1 Nradd Nrbp1 Nubp1 Nubp2 Nxpe4 Ocln Pax2
Pcyt2 Penk Phex Pik3r6 Plcd4 Plch2 Plekhb1 Plekhg3 Plxnb3 Pnck Pnpla6 Polb Prpf31 Prrt1 Psd Ranbp1 Rbm28 Ren1 Rgs5 Rmc1 Rnf112 Rogdi Rpl27 Selenoh Selenop
Sh3bgr Sh3glb2 Shc2 Shd Skor1 Slc18a3 Slc22a8 Slc35b1 Slc38a11 Slc38a5 Slc4a3 Slc5a6 Slc6a6 Slco1c1 Slit1 Socs2 Sox10 Sox18 Spata31g1 Spns1 Sptbn4 Srrm3 Sult2b1 T Tagln3
Tarbp2 Tbx2 Tcf24 Tek Tfr2 Thoc6 Tle2 Tlr12 Tmc5 Tmem254 Tmem44 Tmem80 Tppp3 Trim41 Trp53inp2 U2af1l4 Uqcr10 Ushbp1 Uts2b Vsir Vxn Wfdc1 Ybx2 Zfp523

Gene set: Wild-Type Mfsd7C Brain Embryos GSE148854 1
Study: GSE148854
